Gene list: BRD-K31706415_-666_HT29_6.0_h_10.0_um
Species: Homo sapiens
Database: Harmonizome dataset LINCS L1000 CMAP Signatures of Differentially Expressed Genes for Small Molecules
Set type: small molecule perturbation
Association: gene-small molecule associations by differential expression of gene following small molecule perturbation
Measurement: gene expression by L1000 assay

Increased expression (55):
RABAC1, ELOVL5, UFM1, EPRS1, TSC22D3, TOB1, PHLDA1, IFRD1, IL6ST, DNAJB9, SERP1, UGDH, SLC1A4, GADD45A, MCL1, TARS1, FOXO3, MSMO1, LDLR, FADS1, SLC3A2, SCD, DDIT4, F3, PCK2,
AARS1, KDM5D, SLC25A36, INSIG1, BASP1, EGR1, FBN2, GABRP, DDX3Y, HMGCS1, G0S2, SLC35B1, TES, CYP51A1, UAP1, SLC7A5, IDI1, EDEM1, DNAJC10, NEAT1, LXN, BAG3, GFPT1, HSPA13, SQLE,
CARS1, 1060P11.3, TNFAIP6, RPS4Y1, ASNS

Decreased expression (20):
- EDN1 (endothelin 1)
- FEZ1 (fasciculation and elongation protein zeta 1)
- COLEC12 (collectin subfamily member 12)
- GINS1 (GINS complex subunit 1)
- HMGCS2 (3-hydroxy-3-methylglutaryl-CoA synthase 2)
- ALB (albumin)
- IGFBP7 (insulin like growth factor binding protein 7)
- CX3CR1 (C-X3-C motif chemokine receptor 1)
- GPNMB (glycoprotein nmb)
- PLEKHM1 (pleckstrin homology and RUN domain containing M1)
- PODXL (podocalyxin like)
- EFNB2 (ephrin B2)
- HPGD (15-hydroxyprostaglandin dehydrogenase)
- NRCAM (neuronal cell adhesion molecule)
- C3 (complement C3)
- PTGER4 (prostaglandin E receptor 4)
- AKAP8 (A-kinase anchoring protein 8)
- PBX3 (PBX homeobox 3)
- XIST (X inactive specific transcript)
- A2M (alpha-2-macroglobulin)
